Organism: Homo sapiens
Source: Enrichr library LINCS L1000 Chem Pert
Set type: genes differentially expressed after treatment with a drug or compound
Resource: https://clue.io/

Up-regulated or higher (9):
- BATF (basic leucine zipper ATF-like transcription factor)
- APEH (acylaminoacyl-peptide hydrolase)
- DSG2 (desmoglein 2)
- CBFA2T2 (CBFA2/RUNX1 partner transcriptional co-repressor 2)
- SMC1A (structural maintenance of chromosomes 1A)
- CA14 (carbonic anhydrase 14)
- ADH5 (alcohol dehydrogenase 5 (class III), chi polypeptide)
- NOTCH1 (notch receptor 1)
- COQ8A (coenzyme Q8A)

Down-regulated or lower (7):
- EN1 (engrailed homeobox 1)
- KAT7 (lysine acetyltransferase 7)
- KCNJ12 (potassium inwardly rectifying channel subfamily J member 12)
- RAB31 (RAB31, member RAS oncogene family)
- WASHC3 (WASH complex subunit 3)
- ZSCAN5A (zinc finger and SCAN domain containing 5A)
- ZSWIM1 (zinc finger SWIM-type containing 1)

Gene set: CPC006 HT29 6H-tamoxifen citrate-28.39
